Set: Piz Chop Livers Ages GSE141593 2
Species: Mus musculus
Database: Enrichr library RNAseq Automatic GEO Signatures Mouse
Study: GSE141593
Set type: genes differentially expressed between conditions of a GEO RNA-seq study

Up-regulated or higher (249):
2200002D01Rik, Adgre5, Alad, Alas1, Amd1, Ang, Antxr2, Anxa7, Apcs, Arf6, Por, Asns, Axl, BC003331, BC048546, Bhlhe41, Blvrb, C1ra, Calr, Canx, Ccdc167, Ccdc80, Ccl6, Ccr5, Cd44,
Cd5l, Cdh13, Cdk5rap3, Cebpd, Chid1, Cipc, Clec12a, Clec4f, Clec7a, Clptm1l, Cnnm2, Cnpy3, Col4a1, Col4a2, Coq10b, Coro7, Cplane2, Csf1r, Ctsd, Ctss, Cxcl16, Cybb, Cyp1a2, Cyp2a12, Cyp2a5,
Cyp2c29, Cyp2c50, Cyp2c70, Cyp2d9, Cyp2e1, Cyp2j6, Cyp39a1, Dcaf12, Dcn, Ddost, Derl1, Dgat2, Dio1, Dnaja1, Dnajb11, Dnajc10, Dnajc3, Edem1, Edem2, Efhd2, Ehd4, Eif4e3, Eif4ebp1, Enpp2, Enpp4,
Ero1b, Erp29, Etnk2, Fam20c, Fbxo7, Fgl1, Fndc3b, Fundc1, Fzd8, Gbp3, Gbp7, Gjb2, Glul, Gm8797, Gne, Gosr2, Gstm2, Gstm3, Gulo, H13, H2-D1, H2-T22, H3f3b, Hapln4, Hdlbp,
Hp, Hsp90b1, Hspa13, Hspa5, Hspa8, Hspb8, Htatip2, Ifi211, Ifitm3, Ifrd1, Igfbp4, Inf2, Irf7, Itfg1, Keap1, Klf13, Krtcap2, Lair1, Laptm5, Lcn2, Ldhd, Lect2, Lgals3, Limd2, Lmf1,
Lrg1, Lrtm1, Lyz2, Mafb, Magt1, Man2b1, Manf, Marcks, Mat2a, Mcfd2, Mettl9, Mia3, Mlec, Ms4a6b, Mt1, Mt2, Mthfd2, Nans, Nars1, Nceh1, Nploc4, Nubp1, Nucb1, Nucb2, Nudt18,
Orm1, Orm2, Os9, P4hb, Parp10, Parp12, Pdgfa, Pdia3, Pdia4, Pdia6, Pdlim1, Pdxk, Pfkfb3, Plekho1, Ppp1r14a, Prg4, Prnp, Prpf19, Psat1, Psmb3, Ptgs1, Ptp4a1, Rabif, Reep5, Rexo2,
Rgs2, Rhbg, Rnase4, Rnf115, Rnf149, Rpn1, Rpn2, Rps13, Saa1, Saa4, Saraf, Sdf2l1, Sec11c, Sec61b, Sec61g, Sel1l, Selenbp2, Serp1, Serpina10, Serpina7, Sfpq, Slc13a3, Slc16a12, Slc1a2, Slc23a1,
Slc35b1, Slc38a10, Slc39a4, Slc3a2, Slfn2, Snhg11, Snx10, Snx22, Xdh, Srp54b, Srxn1, Ssr3, Stam2, Steap4, Stim2, Sult1b1, Surf4, Sys1, Tgfbi, Thnsl2, Tigar, Tm9sf3, Tmed10, Tmem176a, Tmem176b,
Tmem198b, Tmem254, Tram1, Trib1, Trim30d, Uba5, Ubxn4, Ufsp2, Uggt1, Ugt2b34, Upp2, Uso1, Usp2, Usp20, Vcam1, Vsir, Wasl, Wipf3, Wwtr1, Rad51, Yif1a, Yipf5, Zan, Zyx

Down-regulated or lower (250):
Adarb2, Top2b, Slc30a10, Chd6, Gm28438, Taf15, Etnppl, Mcmbp, Slc17a2, Mterf3, Foxp1, Tln2, Slc17a8, Magi1, Tfam, Slco2a1, Hectd2, Huwe1, AU022252, Stard13, Tnpo2, Hddc3, Hsdl2, Kcnc3, Gm11437,
Nap1l4, Hsd17b12, Ca14, Clock, Fkrp, Acsl5, Gm28439, D3Ertd751e, Baiap2, Dpys, Snrpd3, Vps13b, Sfxn1, Pdcd4, Card6, Rtp3, Mcm9, Fam13b, Hal, Fam193a, Arg1, Nmnat1, GM21897, Arl4a, Acsl3,
Itpr2, Ceacam1, 2810459M11Rik, Ercc5, Pnpla3, Cnot4, Supv3l1, Tars3, Smc3, Invs, Anp32a, Elovl2, Sympk, Gm4952, Marf1, Gpam, Gpatch8, Apbb2, Cdkal1, Ttc3, Zfp574, Nedd4l, Cecr2, Mical2, Svil,
Retsat, Sorbs2, Rdh11, Cisd3, Maoa, Stk38, Gm37102, Zfp30, Gas2, Cnot3, Ca3, Gprasp1, Srd5a1, Actr10, Crat, Tm4sf1, Cdc14b, P4ha2, Pclo, Carmil1, Smg1, Mrps31, Eif1ax, Dedd2, Rabep1,
Rpl7l1, Klhl15, Sirt3, Caln1, Dpyd, Lipa, Mindy2, Dixdc1, Chdh, Pla2r1, Cyp8b1, Slc60a2a, Zkscan1, Cyp4a14, Mars1, Tars1, Cpeb2, Rad21, Csad, Atf5, Rgs17, Psmd9, Shroom1, Agtpbp1, Clpx,
Ugt1a5, Dlec1, Bltp2, Syne2, Xrcc4, Pfkl, Mdn1, Stxbp5, Epas1, Dbi, Grk5, Acot13, Ccdc82, Rsrc1, Nfat5, Dnajc18, Fam13a, Zfp120, Fuom, Etfdh, Ces1e, Smc5, Ephx2, Thrb, Ppp2r5a,
Plxna2, Leo1, Zfp488, Abcb11, Exph5, Mrpl1, Ttf1, Acsm2, Pgm2l1, Acsl1, Mug3-ps, Agfg2, Map7, Med12l, Sulf2, Ggnbp2, Peli1, Ncaph2, Opa1, Pop1, Nom1, Caprin1, Eps8l2, Or51ab3, Dock4,
Ehhadh, Dars2, Ybey, Camk1d, Gm42718, Ermard, Lsm11, Shank2, Pigr, Rrm1, Pard3b, Adh6-ps1, Abcd3, Gclc, Utp14b, Acadm, Bltp1, Msh3, Lonp2, Mfhas1, Itga4, Atg16l1, Ap1s3, Hook3, Cdc42bpa,
Ttyh1, Prodh2, Tecpr1, Desi2, Scd1, Gabbr2, Hadha, Ubxn2a, Prxl2a, Coq8a, Gsta2, Hamp, Gas1, Efnb1, Fads6, Aox3, Ahctf1, Zfp644, Dlgap1, Fgd6, Bri3bp, C1qbp, Tmem63a, Mims1, Sc5d,
GM17555, Arrdc3, Ebf1, Atl3, Tasor, Nipsnap1, Uroc1, Ro60, Mark2, Cpped1, Peg3, Me1, Trub1, Psip1, Mcu, Ppp2r3a, Pkp4, Agl, Steap2, Ppm1b, Fam168a, Mcm7, Mtif2, Frmd4b, Hace1
